Organism: Homo sapiens
Source: Harmonizome dataset LINCS L1000 CMAP Chemical Perturbation Consensus Signatures
Set type: small molecule perturbation
Association: gene-small molecule associations by differential expression of gene following small molecule perturbation
Measurement: gene expression by L1000 assay

Increased expression (190):
SEC22A, LGALS3, METRN, SENP7, TMEM100, CDK17, IL1A, TRAPPC3, BLZF1, ODR4, GPATCH2L, BMP5, PLCB1, AGA, TMEM134, CD46, GOLGA6A, SPCS3, TMEM39A, BET1, MSMO1, GABRA2, ZNF10, MPPED2, PTGS2,
STEEP1, ACTR6, AAGAB, PDE10A, TEAD1, CTBS, C5orf22, RNF13, RNF170, COG5, OPN3, RHOQ, FNTA, TAC1, UGDH, STK17A, H2AC8, RINT1, MOCOS, CBLL1, GLRX2, THAP9-AS1, MED21, CCT6B, ARHGAP5,
TMEM106B, NSUN3, TXNRD3, SMIM7, HIF1A, RAB28, TUSC3, TVP23B, S100A6, YIPF4, STK38L, SYNJ2BP, CDC73, TXNIP, STK26, NIBAN1, CCNG2, MRFAP1L1, R3HCC1L, CENPU, DERL2, SLC33A1, STX18, ZNF768, ARFIP1,
TBC1D15, LRRC49, MIS12, CBR4, KRCC1, ZFAND6, YPEL1, ARF4, TMEM165, CNOT8, PIK3R3, THAP9, ZNF140, CTNNA2, TMEM33, GPM6B, STAG2, ZBTB6, KLF3-AS1, SEMA3A, TTC17, PHLDA1, BCL10, ZBED8, FDFT1,
RASAL2, TMEM41B, CRY1, LGSN, IRF2, PTN, TNKS2, TWF1, FAM204A, CCDC121, BNIP3L, SOX30, SLC31A1, RAB40A, WWOX, DHRS2, MAP9, EOLA2, CBLB, POLR2G, ST6GALNAC5, CCDC82, DUSP6, PDLIM5, TBC1D19,
EIF1AX, NDUFA6, ZNF84, XIAP, LGR5, AGO4, PIWIL1, ZNF484, BCHE, CSGALNACT2, DIAPH3, HSPBAP1, FECH, ST8SIA1, LIFR, NIPSNAP2, QTRT2, CLN5, SLC25A17, GNG11, ZNF226, TSC22D1, GGPS1, IFT25, CDS1,
JMJD1C, KIN, ZKSCAN5, ADD3, KLHL20, FAM149B1, SH3YL1, TMED2, NAMPT, MMUT, ELF2, TBC1D12, RYR3, PCNX4, ADAM2, PPP1R2, ACAD8, SPAG16, WIF1, DNAJC12, HMGN4, TAS2R16, EPPIN, TBC1D30, SPICE1,
CXCL13, HAUS3, SLC35A5, FAM131A, SDF2L1, SPRY1, SOCS6, PCSK1, SLC35F5, TRMT2B, PI4K2A, PPM1A, ZNF329, LRP2BP, REXO5

Decreased expression (354):
MYBL2, BAZ1B, DNM1, SMG5, WDR55, ZNF335, PIP4K2B, GFUS, PAK4, RHOG, ZNF384, CNN2, GPI, LIG1, PRB4, DMAC2, PRB1, NUP188, PMPCA, KCNS1, RPS6KA4, CSK, ENTPD6, GSTM1, HR,
PADI1, PKMYT1, AATF, CAD, RAPGEFL1, GNAO1, HIGD2A, GTF2F1, SH3GL1, EIF3K, DCTN1, MAPKAPK3, FBL, HUWE1, GSTM2, SPPL2B, HSPB1, CACNB1, GRIK5, SLC66A1, DENND1C, HGH1, HNRNPUL1, TOMM40, GYS1,
CPSF1, ILF3, TYRO3, KMT2B, FBRS, ARHGDIA, TCOF1, ARHGEF1, CAPNS1, SLC35C1, CCL17, UBAP2L, ANAPC1, PRKCD, CCT8, NPLOC4, CASR, SRM, CCT3, MKI67, FANCC, OXA1L, MRPL4, CACNB3, SIPA1L3,
PSMC4, POLD1, HSF1, FANCA, SYT2, TLN1, PSME3, PWP2, RPL14, ZMYM3, ZC3H3, RAB3IL1, SV2A, TERT, ERN2, ARMC6, MYH7B, USF2, TGFB1, POLR2E, POMT1, MEN1, CLIP3, HOXA3, SLC17A9,
PRCC, SHFL, USH1C, LMNB2, BLMH, TYW1, WAS, PSMB5, MDN1, PPM1G, RNF31, ETFB, SPTAN1, CDT1, NT5DC2, ADRM1, RUSC2, ZNF574, VAPB, MVP, PPP6R1, PRTN3, PRRC2B, EDA2R, ILRUN,
CD27, LTA, ESPL1, TUBGCP2, AAAS, SIRT6, SF3B4, KMT2A, NIPAL2, VAC14, TNIP1, DDX41, NUP62, TCTN2, CS, ART1, NUCLEOLIN, EIF3G, ACTR1B, SUPT6H, MYBBP1A, FAM193B, HARS1, MLEC, RRP9,
TRIM28, GJB4, EPS8L2, MED12, AVPR1B, UCP3, HMGA1, SNAPC4, HIVEP3, IL1RAPL2, SH2D2A, CDCA3, RRP1, SARS2, RUVBL2, CLSTN1, EHMT2, DAPK2, PTPN9, PDE6G, SFXN1, SSRP1, CDKN1A, ZYX, PIDD1,
CDKL2, CIZ1, MYBPC3, RUSC1, LOX, DHX35, CACTIN, DHX30, PPP2R1A, COASY, RBM15B, HNRNPL, NELFCD, AMBRA1, TSPAN32, SZRD1, CDK5RAP2, PRMT5, RPS28, TRPM6, SSB, LRRC75B, MMP24, KAT2A, SCMH1,
YJU2, ATP13A2, LINC00652, CYP4F12, PCIF1, PLCB2, OR7A5, MMS19, GJA8, OGFR, ACIN1, SMYD5, SNRPA, TUBB3, PELP1, PYGB, PTPN7, ADH7, SCRIB, CDX1, DDX56, CAMK2A, KIF1C, RAB15, WDR62,
PLA2G4C, RIC8A, RAB3B, BCS1L, ENTPD2, GMIP, UBE2Q1, MAP3K19, ATP1A1, PYY, N4BP3, TEX261, TFEB, TLN2, FOXH1, ARMC7, VASH1, FLII, CPSF7, KCNQ3, PDCD5, CLUH, SMU1, ERICH1, NPEPPS,
MGAT4B, SPRR1A, IFT88, FOCAD, FAM168B, RELA, PRB3, DSCR4, LARP1, ARHGAP1, PA2G4, PPP1R13L, DDX49, PRKCSH, TUBA4B, PPP1R14B, AP1G2, BICRA, NSUN5, TBC1D13, RPAP1, KDM1A, ETHE1, HRAS, ZFTRAF1,
MRAS, TBCD, VCP, PSMD8, NEUROD6, DTX4, MAP1A, BRPF1, PEX6, FBXO41, CCL22, EVPL, SUPT5H, GRINA, LIMD2, GCN1, PCGF2, BFSP2, ERAL1, LPO, UNC119B, ATP13A1, WDR1, DLEC1, XRCC3,
RFX2, TAF10, GGA3, CBX6, CNP, KDELR1, CEACAM4, HDAC6, TGM5, ZFP36L1, DNAJA4, CARM1, MC1R, NADSYN1, PRPF8, MAN2B1, NOL9, SLC6A13, PEX2, CDC25A, NHLH2, STRN4, PYY2, HOXC8, DRC4,
INA, SYNPO, TSC1, TUB, TADA3, ADCY2, KIR2DL1, POLR2I, PEAK1, CALB2, DGCR11, OSM, TESK1, GPC1, GRM2, PLA2G3, SPRR2B, TUBB4B, FBXL6, DTX2, GPR3, GNAI2, FLOT2, POP1, TPX2,
TCP1, SPRR3, HAUS5, SON

Set: BRD-K55393423
